Organism: Homo sapiens
Source: Harmonizome dataset CM4AI KOLF21J CRISPRi Gene Perturbation Atlas
Set type: gene perturbation
Association: gene-gene perturbation associations by differential expression of gene A following perturbation of gene B
Measurement: gene expression by RNA-seq

Increased expression (129):
- MYBPC1 (myosin binding protein C1)
- CPSF2 (cleavage and polyadenylation specific factor 2)
- PPIL1 (peptidylprolyl isomerase like 1)
- DNAJC13 (DnaJ heat shock protein family (Hsp40) member C13)
- ZBTB20 (zinc finger and BTB domain containing 20)
- SRA1 (steroid receptor RNA activator 1)
- ICMT (isoprenylcysteine carboxyl methyltransferase)
- MEAK7 (MTOR associated protein MEAK7)
- SUGCT (succinyl-CoA:glutarate-CoA transferase)
- PAQR3 (progestin and adipoQ receptor family member 3)
- C8orf34 (chromosome 8 open reading frame 34)
- LAMTOR3 (late endosomal/lysosomal adaptor, MAPK and MTOR activator 3)
- SCFD2 (sec1 family domain containing 2)
- HSPA8 (heat shock protein family A (Hsp70) member 8)
- RHOBTB3 (Rho related BTB domain containing 3)
- SNRNP25 (small nuclear ribonucleoprotein U11/U12 subunit 25)
- GNL1 (G protein nucleolar 1)
- PRICKLE2 (prickle planar cell polarity protein 2)
- KCTD5 (potassium channel tetramerization domain containing 5)
- U2SURP (U2 snRNP associated SURP domain containing)
- PAFAH1B3 (platelet activating factor acetylhydrolase 1b catalytic subunit 3)
- SMIM30 (small integral membrane protein 30)
- PLCG1 (phospholipase C gamma 1)
- UBE2Q1 (ubiquitin conjugating enzyme E2 Q1)
- DRC2 (dynein regulatory complex subunit 2)
- TAF9 (TATA-box binding protein associated factor 9)
- ALG5 (ALG5 dolichyl-phosphate beta-glucosyltransferase)
- PPT1 (palmitoyl-protein thioesterase 1)
- MCF2L2 (MCF.2 cell line derived transforming sequence-like 2)
- DNAAF5 (dynein axonemal assembly factor 5)
- CIZ1 (CDKN1A interacting zinc finger protein 1)
- PNKD (PNKD metallo-beta-lactamase domain containing)
- DCTPP1 (dCTP pyrophosphatase 1)
- VPS54 (VPS54 subunit of GARP complex)
- HERPUD2 (HERPUD family member 2)
- COPZ1 (coat protein complex I subunit zeta 1)
- EMC8 (ER membrane protein complex subunit 8)
- TRIM46 (tripartite motif containing 46)
- STX5 (syntaxin 5)
- MASTL (microtubule associated serine/threonine kinase like)
- HOMER2 (homer scaffold protein 2)
- IGSF9B (immunoglobulin superfamily member 9B)
- CEMIP2 (cell migration inducing hyaluronidase 2)
- ZNF639 (zinc finger protein 639)
- PDGFD (platelet derived growth factor D)
- CMAS (cytidine monophosphate N-acetylneuraminic acid synthetase)
- HLA-C (major histocompatibility complex, class I, C)
- CCL26 (C-C motif chemokine ligand 26)
- NAP1L2 (nucleosome assembly protein 1 like 2)
- SNRPA1 (small nuclear ribonucleoprotein polypeptide A')
- NRAS (NRAS proto-oncogene, GTPase)
- LRRC4C (leucine rich repeat containing 4C)
- PIGK (phosphatidylinositol glycan anchor biosynthesis class K)
- SDHC (succinate dehydrogenase complex subunit C)
- ARPC1B (actin related protein 2/3 complex subunit 1B)
- RTCA (RNA 3'-terminal phosphate cyclase)
- KDM3A (lysine demethylase 3A)
- METTL9 (methyltransferase 9, His-X-His N1(pi)-histidine)
- NSMCE2 (NSE2 SUMO ligase component of SMC5/6 complex)
- ABRAXAS1 (abraxas 1, BRCA1 A complex subunit)
- RMND1 (required for meiotic nuclear division 1 homolog)
- CAPZB (capping actin protein of muscle Z-line subunit beta)
- ADAMTS12 (ADAM metallopeptidase with thrombospondin type 1 motif 12)
- MAFK (MAF bZIP transcription factor K)
- ACVR1 (activin A receptor type 1)
- PCID2 (PCI domain containing 2)
- FAM76B (family with sequence similarity 76 member B)
- CPLX2 (complexin 2)
- MACC1 (MET transcriptional regulator MACC1)
- MRPS10 (mitochondrial ribosomal protein S10)
- TRMT5 (tRNA methyltransferase 5)
- TRAPPC4 (trafficking protein particle complex subunit 4)
- TMC6 (transmembrane channel like 6)
- ATG7 (autophagy related 7)
- KAT14 (lysine acetyltransferase 14)
- DCPH1 (damage control phosphatase 1)
- SNX13 (sorting nexin 13)
- CHPF (chondroitin polymerizing factor)
- RRBP1 (ribosome binding protein 1)
- ADSL (adenylosuccinate lyase)
- PPP3R1 (protein phosphatase 3 regulatory subunit B, alpha)
- IARS1 (isoleucyl-tRNA synthetase 1)
- TUBB4B (tubulin beta 4B class IVb)
- COMT (catechol-O-methyltransferase)
- FEM1B (fem-1 homolog B)
- POM121C (POM121 transmembrane nucleoporin C)
- GADD45GIP1 (GADD45G interacting protein 1)
- CAND1 (cullin associated and neddylation dissociated 1)
- SLC2A11 (solute carrier family 2 member 11)
- RBPMS (RNA binding protein, mRNA processing factor)
- MED6 (mediator complex subunit 6)
- ARHGAP19 (Rho GTPase activating protein 19)
- PPP1R7 (protein phosphatase 1 regulatory subunit 7)
- INTS13 (integrator complex subunit 13)
- SPOUT1 (SPOUT domain containing methyltransferase 1)
- CAPS2 (calcyphosine 2)
- C1orf35 (chromosome 1 open reading frame 35)
- MTX3 (metaxin 3)
- TWNK (twinkle mtDNA helicase)
- FTL (ferritin light chain)
- PPRC1 (PPARG related coactivator 1)
- LZTS1 (leucine zipper tumor suppressor 1)
- CRY2 (cryptochrome circadian regulator 2)
- UBE4A (ubiquitination factor E4A)
- ZDHHC20 (zDHHC palmitoyltransferase 20)
- PUM1 (pumilio RNA binding family member 1)
- LIMK1 (LIM domain kinase 1)
- SLC39A8 (solute carrier family 39 member 8)
- INPP5K (inositol polyphosphate-5-phosphatase K)
- FASTKD4 (FASTK mitochondrial RNA regulator 4)
- WDR25 (WD repeat domain 25)
- CHMP2A (charged multivesicular body protein 2A)
- ZNF791 (zinc finger protein 791)
- FNTB (farnesyltransferase, CAAX box, subunit beta)
- RIMS4 (regulating synaptic membrane exocytosis 4)
- XPO4 (exportin 4)
- CSNK1E (casein kinase 1 epsilon)
- B3GALNT2 (beta-1,3-N-acetylgalactosaminyltransferase 2)
- ZYG11B (zyg-11 family member B, cell cycle regulator)
- EXOSC8 (exosome component 8)
- CTTNBP2NL (CTTNBP2 N-terminal like)
- ORC3 (origin recognition complex subunit 3)
- INTS9 (integrator complex subunit 9)
- ARMH4 (armadillo like helical domain containing 4)
- DYM (dymeclin)
- UNC13A (unc-13 homolog A)
- FLNB (filamin B)
- AP3S2 (adaptor related protein complex 3 subunit sigma 2)
- RBM33 (RNA binding motif protein 33)

Decreased expression (107):
PGRMC1, CRABP1, RNF130, CUL3, NHS, ZIC5, CHAF1A, TXNDC12, CCDC150, SLC35F2, TMEM50A, FAM13A, FIS1, XBP1, ATOX1, KCNH7, NUCB2, ABHD18, DPF2, AIF1L, ARL5A, ITPK1, USF2, IL1RAP, TUBB6,
PKIA, PITHD1, ZNF148, PPP2R2D, CDS1, TIMM23B, OCIAD2, HS6ST3, PRRC2A, SERINC5, GSR, TM7SF3, VAT1L, STXBP6, MARK4, CNTN1, SRFBP1, SMARCA1, RFTN2, MAK, MIMS2, IPO8, RNF125, COMMD1, COG6,
PHF6, KIF3C, WIPF2, XRN1, RECQL, EYA3, USP5, RCL1, ZIK1, MYO9B, SCP2, VASH2, CBX2, CKAP4, SSNA1, ASS1, GTPBP10, TRAIP, CAPNS1, PABPC1L, KCNH8, RBM22, SUCLA2, PHIP, DUSP6,
ATP5PD, MRTO4, DMXL1, DYNLL2, ANP32B, FAM50A, NELFCD, DHX40, RNF11, SUGP1, RAB17, RPIA, MECR, ERP44, LEMD3, CHD1, NCK1, TENM1, ATXN7L3B, MIIP, TAF3, CAPN15, MRS2, HSPG2, MRPL4,
LEPROT, HDAC9, CRABP2, ITM2B, DLGAP5, RPF1, RPS6KB1

Set: RPL39
ribosomal protein L39. Ribosomes, the organelles that catalyze protein synthesis, consist of a small 40S subunit and a large 60S subunit. Together these subunits are composed of 4 RNA species and approximately 80 structurally distinct proteins. This gene encodes a ribosomal protein that is a component of the 60S subunit. The protein belongs to the S39E family of ribosomal proteins. It is located in the cytoplasm. In rat, the protein is the smallest, and one of the most basic, proteins of the ribosome. This gene is co-transcribed with the U69 small nucleolar RNA gene, which is located in its second intron. As is typical for genes encoding ribosomal proteins, there are multiple processed pseudogenes of this gene dispersed through the genome. [provided by RefSeq, Jul 2008] (NCBI Entrez Gene Database, 6170)
